Dinaciclib_CHP-212
Homo sapiens, Harmonizome dataset Tahoe Therapeutics Tahoe 100M Perturbation Atlas

Dinaciclib perturbation in CHP-212 cell line (Tahoe Therapeutics)

Set type: drug perturbation
Association: gene-drug perturbation associations by differential expression of gene following drug perturbation
Measurement: gene expression by RNA-seq

Increased expression (100):
HSP90AA1, POTEF, HNRNPA2B1, FTH1, HSP90AB1, MYH9, CCND1, TPM3, TMSB4X, ZC3H3, RPS8, TMSB10, NES, HDGF, RPL19, YBX1, PRKDC, SCG2, TOP2A, CAP1, RPL8, MT2A, APLP2, COL6A1, PLEC,
ARL6IP1, PDIA6, RPS2, EEF2, RPS12, RPS4X, RPL12, SET, SPARC, PNN, EIF5AL1, ADAM9, RRM2, RPS3, DNAJC5, IER2, PKM, TPM4, RAI1, RPS11, TUBB, YWHAB, CDC37, RPL11, ACTR2,
SFTPA2, SFPQ, CALM2, PFN1, PDIA4, RPL35, TLN1, RPL21, RHOA, EIF4G1, COL1A2, CENPF, MAP1LC3B, EMP1, VPS72, CACYBP, IQGAP1, CCT5, RAP1GAP2, GNB2, INHBA, HNRNPA3, HP1BP3, HNRNPA1, SEPTIN11,
CBX3, RCAN2, MSN, PCBP2, HMGA1, RPL27A, SRP14, LMNB2, FLNA, SYT4, FGFR2, RPL23A, GADD45B, RPS16, HDAC9, RPS20, CD63, ANP32E, MAP1B, YWHAQ, TPM2, RPL41, CDK5RAP3, LAMB3, RPL3

Decreased expression (100):
LSAMP, FMN1, NRG1, AKAP12, IGF2, MEIS2, NALF1, PTPRD, EXT1, SYT1, GAPDH, RBMS3, TRIO, CDH10, GBE1, FNDC3B, LRFN5, ZBTB20, LINGO2, TLE4, VCL, GULP1, SOS1, HELZ, NFAT5,
FNBP1, DPH6, TCF7L2, LPIN1, BPTF, FAM13A, TRIB2, KLHL13, NCAM2, DSCAM, PRKCA, UBR5, LRBA, MSI2, RNF213, THSD4, MBD5, ASH1L, NREP, AUTS2, ZNF804A, TPST1, BCAS3, AKT3, RBPJ,
ZSWIM6, NPEPPS, TAS2R14, DST, PTK2, AOPEP, PCDH9, VMP1, CHD9, FRMD4A, RPTOR, MEF2A, IMMP2L, COL1A1, NDRG1, SMYD3, IGF1R, HSPA5, UNC5C, MED13, NAMPT, ANTXR1, PSD3, KDM3A, REV3L,
WDR45B, TNRC6B, TPR, P4HA1, BMPR2, KMT2C, BIRC6, MED13L, AGAP1, NPAS2, SMURF2, RAD51B, GNPDA1, MYO6, ARID4B, DDX1, MAPK10, LIMCH1, IFI16, DNAH14, EIF1, PLAT, PRRC2C, NBEA, ZNF292
